# CRCGN014_HEPG2_24H:K04

Organism: Homo sapiens
Source: Harmonizome dataset Carcinogenome Chemical Perturbation Carcinogenicity Signatures
Set type: small molecule perturbation
Association: gene-small molecule perturbation associations by differential expression of gene following small molecule perturbation
Measurement: gene expression by L1000 assay

hc yellow 4 40.0 um perturbation at 24 h in HEPG2 (Carcinogenome)

Increased expression (21):
INPP4B, ANO1, MLLT11, RPP38, NUDT9, CHMP6, GATA3, PPARG, C2CD2, ABCC5, CIAO3, CLPX, PPIC, THAP12, CEP57, PEX11A, SMARCD2, ATP11B, GSTZ1, UBL5, MAP7

Decreased expression (19):
- PCCB (propionyl-CoA carboxylase subunit beta)
- LDHD (lactate dehydrogenase D)
- CCNB2 (cyclin B2)
- TLR4 (toll like receptor 4)
- UGDH (UDP-glucose 6-dehydrogenase)
- VAT1 (vesicle amine transport 1)
- SLC25A13 (solute carrier family 25 member 13)
- NGRN (neugrin, neurite outgrowth associated)
- TUBB6 (tubulin beta 6 class V)
- PPP2R5E (protein phosphatase 2 regulatory subunit B'epsilon)
- OXA1L (OXA1L mitochondrial inner membrane insertase)
- ST6GALNAC2 (ST6 N-acetylgalactosaminide alpha-2,6-sialyltransferase 2)
- PPOX (protoporphyrinogen oxidase)
- SLC5A6 (solute carrier family 5 member 6)
- DNM1L (dynamin 1L)
- UBE3C (ubiquitin protein ligase E3C)
- SUPV3L1 (Suv3 like RNA helicase)
- AZU1 (azurocidin 1)
- RAI14 (retinoic acid induced 14)
